CPD002 PC3 6H-thimerosal-10.0
Homo sapiens, Enrichr library LINCS L1000 Chem Pert

Set type: genes differentially expressed after treatment with a drug or compound
Resource: https://clue.io/

Up-regulated or higher (95):
NR4A2, ANK2, IPO9, CLU, APEH, GRK6, HNF4G, BMP15, ADRA1A, DPF2, IL16, AGO2, CEP68, PNLIPRP2, PLXDC1, PLP1, SLC22A1, SIKE1, AURKA, FOXC2, ATP1A1, PTMA, PHGDH, RAP1GAP, ST3GAL6,
NPTN, SERPINB13, SRC, RPL18, MIA2, SPINK2, ERC2, APOC4, RAB27A, MEIS3P1, RFPL2, NR2F6, BCL6, MNAT1, IL6ST, CCND1, CDKL3, RARB, ITGB3, HDAC6, SLC3A2, ADH5, HSP90B1, CORO1A, DICER1,
IFT74, SLC38A7, PRY, NOX4, IFRD1, EDA, KAZN, PLSCR2, CCND2, PMPCA, SPPL2B, ALG12, RGS5, CLEC16A, EPS8, RFX1, GPR31, NPBWR2, ENSA, ASGR2, EDA2R, PODXL, APOE, DERA, LAP3,
SPN, SSTR3, BRCA2, PKLR, AGRN, ERG28, DR1, APOD, PPP1R14B, PTK2B, IPO7, WNT7A, PLXNA1, PLS3, GTF2E2, ASH1L, PMP22, WASHC3, SLC29A1, ATP2C1

Down-regulated or lower (24):
ADCK2, ALOX5, ARHGAP25, ATP2A3, BLMH, C8A, CCNC, CDKN2A, DCAF6, DDX5, DPY19L2P2, DTNA, DUSP3, EGF, ETHE1, FZD7, GUCY1B1, HAT1, HAVCR1, ICAM1, INPP1, KNOP1, PIK3R4, PUM2
